Silenced gene: GNS
Species: Homo sapiens
Database: CM4AI KOLF21J CRISPRi Gene Perturbation Atlas, Harmonizome

Up-regulated genes (247):
ABCC11 ACSBG2 ACTL10 ADAM29 ADAMDEC1 ADAMTSL5 ADRB2 AGPAT2 ALOX5AP AMIGO2 AP1G1 AQP7 ARFGEF1 ARHGEF15 ASAH2 ASCL2 ATP2B4 AZGP1 B3GNT9 BCAR1 BOLA3 BOLL BTBD7 C11orf87 C19orf67
C1QTNF1 C8orf48 C8orf89 CALHM6 CALML6 CAMK2N2 CARD18 CEACAM21 CELA3B CES3 CFD CHM CHRFAM7A CITED2 CLEC18A CLEC4D CMPK2 CMTM2 CNTF COX7A2L CPLANE2 CSAG3 CTF1 CYP26A1 DDX60L
DHCR24 DIO3 DLEC1 DLX3 DMBX1 DNAJC5G DUSP8 EBI3 EEF1AKMT1 EGFL6 ENPP6 ENTPD8 EPHA10 EREG ERG ERVW-1 FAM110B FAM90A26 FBXL8 FOXE3 FOXR1 GALNT5 GH1 GJA3 GJB1
GLT6D1 GLYATL1B GNG12 GNG13 GNPTG GNRH2 GP1BB GPKOW GPR61 GPR62 GRIA2 GRIN3B GUCA1C HBA2 HCRT HEBP1 HSP90AB1 IER2 IGFL3 IL31RA INTS1 KCNA6 KCNAB2 KCNC2 KLHL6
KLK12 LHX6 LIPI LMOD2 LNX2 LRRC72 LRRC74A LSM6 LTB LYNX1 MAB21L1 MAGED2 MAP3K19 MAPK8IP2 MCCD1 MEPE METTL9 MINDY4B MMP12 MMP13 MOV10L1 MS4A3 MSI1 MTFR2 MYBPHL
MYOM3 MZB1 NDUFA9 NKX6-2 NOD2 NOTCH2 NOX3 NUGGC NXF2B OR52E5 OR56A1 OR6J1 OTOP2 OTUD6A OXGR1 PANO1 PAPOLB PARD6B PCDHGA7 PCDHGB3 PDE11A PDF PITX3 PIWIL1 PKDCC
PKDREJ PNMA8C POP5 POU4F1 PPARD PPIL1 PPP1R26 PRDM16 PRH2 PSMB6 PTCRA PTGER4 RACK1 RAMP3 RAN RHAG RIIAD1 RIMBP2 RIPPLY1 RNF139 ROS1 RPS6KB2 RSPH10B RUFY4 RXFP2
RXRG S100A14 SAMD15 SELL SF3B4 SGPP2 SGSH SHCBP1L SLC19A3 SLC22A11 SLC22A7 SLC26A2 SLC28A1 SLC2A3 SLC45A2 SLC5A8 SLC6A13 SLCO5A1 SLFN11 SMG9 SMIM22 SMIM31 SMOC2 SPC25 SPINK13
SPMIP7 SRSF9 ST3GAL6 STAP1 STING1 STMND1 SUV39H2 SYTL4 SYTL5 TAS2R43 TBC1D10C TBC1D28 TEKT2 TEX53 TFPI THRSP TIMM8B TLR4 TM7SF3 TMEM135 TMEM151A TMEM184B TMEM33 TMIGD2 TMOD1
TPH1 TPTE TSC22D1 TTR TUBA3E TWF2 TYROBP UCP1 UGT2A1 USH1G UTP18 VAMP7 VMP1 WFDC13 WFDC2 XRCC6 YBX3 YIPF7 ZG16B ZNF468 ZNF512B ZNF705A
